BD-84-ZR31_10uM
Homo sapiens, Harmonizome dataset NIBR DRUG-seq U2OS MoA Box Gene Expression Profiles

Dose=10uM, (1S,2S,5S,8R,9S,10S,11R,15S)-9,10,15,18-tetrahydroxy-12,12-dimethyl-6-methylidene-17-oxapentacyclo[7.6.2.15,8.01,11.02,8]octadecan-7-one targeting NLRP3 (Novartis, 124220043)

Link: https://pubchem.ncbi.nlm.nih.gov/compound/124220043
Set type: drug perturbation
Association: gene-drug perturbation associations by differential expression of gene following drug perturbation
Measurement: gene expression by RNA-seq

Increased expression (137):
- ATP6V0B (ATPase H+ transporting V0 subunit b)
- FTL (ferritin light chain)
- TIMP1 (TIMP metallopeptidase inhibitor 1)
- CDPF1 (cysteine rich DPF motif domain containing 1)
- HMGA1 (high mobility group AT-hook 1)
- ITGB5 (integrin subunit beta 5)
- MT2A (metallothionein 2A)
- FTH1 (ferritin heavy chain 1)
- KISS1 (KiSS-1 metastasis suppressor)
- UBC (ubiquitin C)
- MYEOV (myeloma overexpressed)
- C19orf33 (chromosome 19 open reading frame 33)
- NQO1 (NAD(P)H quinone dehydrogenase 1)
- GDF15 (growth differentiation factor 15)
- FAU (FAU ubiquitin like and ribosomal protein S30 fusion)
- AUP1 (AUP1 lipid droplet regulating VLDL assembly factor)
- UPP1 (uridine phosphorylase 1)
- SERF2 (small EDRK-rich factor 2)
- MYL2 (myosin light chain 2)
- BLVRB (biliverdin reductase B)
- SDC4 (syndecan 4)
- TRIP6 (thyroid hormone receptor interactor 6)
- CD63 (CD63 molecule)
- UBA52 (ubiquitin A-52 residue ribosomal protein fusion product 1)
- PHLDA3 (pleckstrin homology like domain family A member 3)
- RPS15 (ribosomal protein S15)
- SSR4 (signal sequence receptor subunit 4)
- SERPINE1 (serpin family E member 1)
- BAX (BCL2 associated X, apoptosis regulator)
- SPANXB1 (SPANX family member B1)
- TXNRD1 (thioredoxin reductase 1)
- BLOC1S1 (biogenesis of lysosomal organelles complex 1 subunit 1)
- KRT18 (keratin 18)
- NHP2 (NHP2 ribonucleoprotein)
- CST3 (cystatin C)
- MYL12A (myosin light chain 12A)
- SSR3 (signal sequence receptor subunit 3)
- SPANXA1 (sperm protein associated with the nucleus, X-linked, family member A1)
- TMEM258 (transmembrane protein 258)
- RPLP2 (ribosomal protein lateral stalk subunit P2)
- RHOC (ras homolog family member C)
- MVP (major vault protein)
- SYTL3 (synaptotagmin like 3)
- NNMT (nicotinamide N-methyltransferase)
- HDAC5 (histone deacetylase 5)
- SPHK1 (sphingosine kinase 1)
- TMEM205 (transmembrane protein 205)
- POLR1D (RNA polymerase I and III subunit D)
- PFN1 (profilin 1)
- SLC3A2 (solute carrier family 3 member 2)
- TMBIM6 (transmembrane BAX inhibitor motif containing 6)
- M6PR (mannose-6-phosphate receptor, cation dependent)
- GAPDH (glyceraldehyde-3-phosphate dehydrogenase)
- MYL12B (myosin light chain 12B)
- AP1S1 (adaptor related protein complex 1 subunit sigma 1)
- RPS19 (ribosomal protein S19)
- SQSTM1 (sequestosome 1)
- SH3BGRL3 (SH3 domain binding glutamate rich protein like 3)
- CHURC1-FNTB (CHURC1-FNTB readthrough)
- DESI2 (desumoylating isopeptidase 2)
- RPL31 (ribosomal protein L31)
- RPL35A (ribosomal protein L35a)
- MRPL41 (mitochondrial ribosomal protein L41)
- CNPY2 (canopy FGF signaling regulator 2)
- MFSD2B (MFSD2 lysolipid transporter B, sphingolipid)
- CDC20 (cell division cycle 20)
- SAA2 (serum amyloid A2)
- GADD45GIP1 (GADD45G interacting protein 1)
- GSTO1 (glutathione S-transferase omega 1)
- RHOG (ras homolog family member G)
- BOLA2B (bolA family member 2B)
- POLR2L (RNA polymerase II, I and III subunit L)
- LY6E (lymphocyte antigen 6 family member E)
- RPS19BP1 (ribosomal protein S19 binding protein 1)
- PSMB3 (proteasome 20S subunit beta 3)
- SCG5 (secretogranin V)
- YWHAB (tyrosine 3-monooxygenase/tryptophan 5-monooxygenase activation protein beta)
- SCAND1 (SCAN domain containing 1)
- MRPL52 (mitochondrial ribosomal protein L52)
- COX14 (cytochrome c oxidase assembly factor COX14)
- ID3 (inhibitor of DNA binding 3)
- NUP98 (nucleoporin 98 and 96 precursor)
- NDUFB11 (NADH:ubiquinone oxidoreductase subunit B11)
- SYNGR2 (synaptogyrin 2)
- CIAO2B (cytosolic iron-sulfur assembly component 2B)
- NDUFV3 (NADH:ubiquinone oxidoreductase subunit V3)
- RPL37A (ribosomal protein L37a)
- NDUFB7 (NADH:ubiquinone oxidoreductase subunit B7)
- NME1 (NME/NM23 nucleoside diphosphate kinase 1)
- COMT (catechol-O-methyltransferase)
- PFDN5 (prefoldin subunit 5)
- SNU13 (small nuclear ribonucleoprotein 13)
- IFI27L2 (interferon alpha inducible protein 27 like 2)
- RPL38 (ribosomal protein L38)
- CSNK2B (casein kinase 2 beta)
- GSTP1 (glutathione S-transferase pi 1)
- PLIN3 (perilipin 3)
- GOLT1A (golgi transport 1A)
- UQCR11 (ubiquinol-cytochrome c reductase, complex III subunit XI)
- SERINC3 (serine incorporator 3)
- TM4SF1 (transmembrane 4 L six family member 1)
- ZNRD2 (zinc ribbon domain containing 2)
- TRPM2 (transient receptor potential cation channel subfamily M member 2)
- BEST1 (bestrophin 1)
- SIGLEC15 (sialic acid binding Ig like lectin 15)
- GUK1 (guanylate kinase 1)
- PRDX1 (peroxiredoxin 1)
- COX6B1 (cytochrome c oxidase subunit 6B1)
- FGF1 (fibroblast growth factor 1)
- ABCC3 (ATP binding cassette subfamily C member 3)
- AMIGO2 (adhesion molecule with Ig like domain 2)
- RNF181 (ring finger protein 181)
- SPNS1 (SPNS lysolipid transporter 1, lysophospholipid)
- POLR2F (RNA polymerase II, I and III subunit F)
- LRP10 (LDL receptor related protein 10)
- RNASEK (ribonuclease K)
- A1BG (alpha-1-B glycoprotein)
- RPL18A (ribosomal protein L18a)
- PPP3CA (protein phosphatase 3 catalytic subunit alpha)
- TSPAN4 (tetraspanin 4)
- MMP3 (matrix metallopeptidase 3)
- SLC48A1 (solute carrier family 48 member 1)
- EPHA2 (EPH receptor A2)
- RGS3 (regulator of G protein signaling 3)
- SMAGP (small cell adhesion glycoprotein)
- SUGCT (succinyl-CoA:glutarate-CoA transferase)
- DLGAP4 (DLG associated protein 4)
- TMEM208 (transmembrane protein 208)
- ZNHIT1 (zinc finger HIT-type containing 1)
- RPL37 (ribosomal protein L37)
- HRNR (hornerin)
- RPP21 (ribonuclease P subunit p21)
- GPR176 (G protein-coupled receptor 176)
- MXD4 (MAX dimerization protein 4)
- RPS27L (ribosomal protein S27 like)
- AKAP8L (A-kinase anchoring protein 8 like)
- CD59 (CD59 molecule (CD59 blood group))

Decreased expression (127):
TPM1, KRT75, TMSB4X, DHRS2, MAGED1, SCD, MARCKSL1, CXCL14, EDN2, ADGRG1, RRM2, FSTL1, PCLAF, KRT17, SUMO2, SERPINH1, SSRP1, TK1, KCNMB4, BABAM2, HAPLN1, DHCR7, CRELD2, MCM7, PTMA,
USP5, RBM3, SLC12A7, SPARC, CENPM, FEN1, LRRC37B, HNRNPAB, COL1A1, HSP90AB1, PKIB, ERG28, HSPB1, PHLDA1, HNRNPD, DCBLD1, PRAME, FOXO6, PFDN1, CA12, ELAVL1, SEPTIN6, LMCD1, ESYT1, MFAP2,
EEF1A2, ZWINT, KCNH2, TFDP1, DPYSL3, MXD3, LCK, DNAJB1, ANKRD2, CDK4, POLA2, FXYD6-FXYD2, NCAPD2, LOXL1, PPM1G, KIAA1671, DNAJC5, MMP2, SLC25A1, RAB11FIP4, MDK, POLR1A, PHGDH, AMPH, NCBP1,
SMIM29, CCDC3, KPNB1, WNT11, HSPA1A, SOX4, RNF187, COL16A1, NES, DNMT1, VPS72, HNRNPU, TEDC2, STMN1, IDH2, PDLIM1, ACO1, CTCF, SOCS1, LRIG1, GINS2, NFKBIA, NABP2, FDFT1, GSN,
HRCT1, LPIN1, RNPS1, CLIC3, GPRC5A, SH3BP5, TARDBP, QKI, MCM3, IMPA2, IRS1, RASSF4, BIRC5, CHD4, BMP4, HNRNPA2B1, RHOBTB3, PCBP1, DPP3, FOLR2, HDGF, NONO, SRSF3, DTYMK, TPI1,
EWSR1, RAB34
